Organism: Homo sapiens
Source: Harmonizome dataset LINCS L1000 CMAP Chemical Perturbation Consensus Signatures
Set type: small molecule perturbation
Association: gene-small molecule associations by differential expression of gene following small molecule perturbation
Measurement: gene expression by L1000 assay

Increased expression (218):
TSPY1, GLRX, PSMB3, PRB1, PRB4, HEG1, SLC66A1, RPS6, MRPL12, CD33, PLA2G3, PSMB1, USP24, FHL3, ACKR2, HOXB3, CASR, ATP1B1, PRB3, TP53BP2, ACYP2, SNTB1, THRAP3, TPD52L1, ALDH18A1,
CLNS1A, ACTA2, OR52A1, CSNK2A2, C11orf16, HTR5A, CDHR1, AQP6, NPEPPS, KTN1, PTBP3, RPL5, RPS8, BTF3, CFAP74, IPO7, LINC01963, DAPK2, PAM, PSMA1, DEPP1, RBBP4, VPS13D, UXT, RBPJL,
RND2, UBA2, TMED10, STEAP3, SLC29A2, CNN3, POGK, KRT76, RUVBL1, CR2, CACNB1, OR1D2, RPL29, MLEC, STT3A, PROP1, DPP3, B3GNT2, KPNA3, FCER2, DUSP10, HOXB2, LRRC61, GPR52, GJB4,
TRPM6, ORC2, ATRN, CACNB4, RNASE6, PSMD8, SINHCAF, PADI1, POSTN, SYT2, ADORA2B, NMD3, CDC50A, PTPN7, HNRNPC, CMAHP, TMEM126B, CANX, TOMM20, LPXN, ATP2B4, EHBP1, ATP1A1, GCLM, HAND1,
ASAP3, MAS1, ARFIP2, GREB1L, CSNK2A1, MAPKAP1, PBX2P1, TFDP3, BMPR1B, IRF8, SDHB, SPTBN1, EXD2, DHX32, PIP4K2B, IVNS1ABP, CD59, PRMT5, DOCK9, C19orf53, MATR3, TMEM43, EIF2S3, GADD45GIP1, NIPAL3,
FEV, METAP2, LIMD1, PIAS3, MED12, ID3, CAPG, NDUFV2, ILK, SNAI1, RBMS3, FAU, CNGB3, SV2A, ACADL, ATP8B2, CLIP1, YWHAQ, PRKRA, IL1RAPL2, RPN2, LY86, PEX7, ILF2, LRP5,
IGBP1, MGAT5, TET3, DSTN, P2RX4, CWC25, TMEM135, HNRNPL, PRKAG2, PRDX4, MTA2, FNDC3B, EIF3E, PRPF39, RPL13, DOP1B, HOXC8, ZNF93, LTA, ADGRF5, CTNNA1, SIPA1L3, UNC119B, DNAH2, LPO,
WSB2, PSMD14, PGLYRP4, UCK2, UBXN7, IGFBP3, NOTCH3, GP2, LOX, PPP2R3A, HDAC6, RAB3D, PSMB4, GSR, CNIH3, FOLR1, RPS13, STOML2, FAT1, SLC9A7, PSMB5, RGS5, ZNF669, ACLY, NEBL,
YWHAH, HPS5, RAC2, NUP205, NOX1, PARVA, HLA-DQB2, SFTPD, LLGL1, UFC1, UBXN4, ART1, HTR1E, ME1, HLA-DRA, MAP3K19, RHOH, IFNA17

Decreased expression (211):
ATF5, AKR7A2, ALDH4A1, CD320, CXCR2, TNN, TPD52L2, ADGRG3, AFP, AGO4, VNN2, SPAG11B, ANPEP, TEX14, DEFB126, GAREM1, DDIT3, IL18RAP, MNS1, LIPC, IP6K1, ALAS2, CYP7A1, CDC45, AURKAIP1,
FRAT2, NADK, PDZRN4, EPHB4, STOML1, DUT, NDUFB2-AS1, HERC4, ATXN7L1, FBXL7, ZNF770, RIPK1, ADAM2, TRAPPC3, H4C1, MAEA, INTS6, BMP5, FMO1, RNF187, FECH, TXK, OSBPL2, FBP1, ISLR,
UPK3A, VPREB3, CNTN1, NDE1, TIAM2, NBL1, OGN, FCGR3B, HMG20B, SPSB3, CDC34, VSIG10, ACP3, AAGAB, THAP9, SECTM1, MMP1, PBLD, FCN1, TMEM127, PCDHB8, SKIL, ZW10, SEMA4C, CDH9,
PPBP, CORIN, GTPBP2, S1PR5, IRF2, MYL1, MEOX1, PDIA3, H2BC21, GPM6B, CDK11A, AMBP, AQP9, ZNF839, MST1, YWHAH-AS1, PAPOLG, C2CD5, ABCC2, TRIM58, PRR5, CXCL6, SHOX2, TFAP2C, GAK,
ORC6, SLC66A2, USP53, PIPOX, INHBE, UPK1A, YPEL1, ASGR1, EPB42, TBC1D30, STEEP1, IL33R, SLCO4C1, TXLNA, NPAT, CACNA2D3, HESX1, ATOX1, ABHD5, TACC3, KERA, OR2F2, TRAPPC14, ACACB, CNDP2,
DCAF11, PLEKHA5, CHMP4A, ALB, VNN1, PCK1, FAM186A, LRP2BP, PKIG, COPS7A, KLHDC10, BRD1, KLRF1, COL4A6, CEP63, CUX2, BASP1, ZMYM1, SLC13A1, SLC2A2, DMTN, CCNF, WIPI2, C1orf115, PF4V1,
PGK2, HBBP1, F10, H2BC13, ALOX12, PKD2L2, SFT2D2, MOCOS, CLTCL1, ANKRD7, EGR4, CXCL3, IL1RN, SLC24A3, ADGRE3, CEP152, BANP, EXOC3, APOM, CNTLN, ABCC10, RALA, PSMC3IP, NCF1C, AFF2,
MAN2A2, CXCL1, NSDHL, DSC2, SLC5A12, THPO, C5AR1, NAT8B, KCNK13, ABHD17A, LRRC49, ORC5, PHC2, SLC34A1, REEP4, CSNK1G2, NSG1, F11R, TSKS, MCF2, BTBD7, RPS27A, GALNS, ZNF148, ECHDC2,
PARN, RABGAP1L, TRPC6, USP29, FGFR3, RECQL, WASL, GNG11, SLC30A10, SLC47A1, MTTP

Set: BRD-K54456668
